# ATP2A1

Organism: Homo sapiens
Source: Harmonizome dataset LINCS L1000 CMAP CRISPR Knockout Consensus Signatures
Set type: gene perturbation
Association: gene-gene associations by differential expression of gene A following perturbation of gene B
Measurement: gene expression by L1000 assay

ATPase, Ca++ transporting, cardiac muscle, fast twitch 1. This gene encodes one of the SERCA Ca(2+)-ATPases, which are intracellular pumps located in the sarcoplasmic or endoplasmic reticula of muscle cells. This enzyme catalyzes the hydrolysis of ATP coupled with the translocation of calcium from the cytosol to the sarcoplasmic reticulum lumen, and is involved in muscular excitation and contraction. Mutations in this gene cause some autosomal recessive forms of Brody disease, characterized by increasing impairment of muscular relaxation during exercise. Alternative splicing results in three transcript variants encoding different isoforms. [provided by RefSeq, Oct 2013] (NCBI Entrez Gene Database, 487)

Increased expression (250):
TMT1A, LYN, NOTCH2NLA, RGS5, HELLS, NPIPB3, ZNF160, ZNF721, LSM5, ATP8B1, GOLGA8H, SCG5, HAUS2, PRR11, IGF1, FGL1, MT1E, FIS1, SPRED2, SLC39A6, GOLGA8A, FBXW12, ZBTB20, GUSBP3, MBL2,
LONP2, LRP8, PLK1, BCHE, ANO1, CD36, PEG3, CDH2, AREG, THBS4, IL6ST, RAPGEF5, CPT1A, LDB2, RPS27L, MYO5C, RUFY2, ALB, SCAF4, PELI1, GUCY1A1, ZNF264, XIC, FKBP5, BEX1,
ZNF611, DIP2A, SPRY4, STAT3, MPPED2, BPIFA1, CLEC11A, EIF5A, INSR, LAMP5, ENPP1, RYBP, TNFRSF10B, TTC39A, GNAS, CYTH1, RXYLT1, HOXC6, PTPRE, PBX3, PNN, CXCL12, CRYBG3, HHEX, RUFY3,
SLIT2, CPE, SMC1A, PDE8B, GTF2H3, PROM1, SUCLG2, CSAD, ANKRD11, MSANTD2, SLC43A3, SPIN1, ESR1, DPY19L1, CLN8, NANOG, OLFM1, EBLN2, HSPB1, COX6C, BARD1, ANXA10, PTP4A2, ARL6IP1, CIRBP,
ATXN7, PER2, PCDH17, HEATR1, KIF1A, PTDSS1, ADGRF5, UQCRB, CYP1A2, HNRNPA2B1, EIF5, NUP93, TCERG1, CETN3, USP22, SCD5, ASRGL1, ACAT2, ARHGEF40, TXLNA, MSX1, PTPRN2, HNRNPD, NFAT5, ADH1B,
COL9A3, ELAC2, C6, RFC5, ISOC1, IMPDH2, ZNF331, FAM169A, ZNF587, SRSF1, SPINK2, XRCC2, MAFB, CCZ1B, LARS1, PABPC4, AKAP8, PRKCB, EI24, POLR1B, ID2, MTCL2, RGS4, MOK, NAA15,
DYNC1LI2, ATP5MG, ATP5MC2, CYBA, SNX1, RASA4, ATP5ME, PDGFD, TGFB3, PDGFRL, PTN, FANCI, HMGB3, KCND3, HIP1, DPYSL2, LOC283683, ASCL1, MPZL1, DHFR, RAB14, NOLC1, EIF1AX, KMT5B, ARID4A,
DPYD, ABHD2, ABHD18, OPHN1, ATP5F1D, NPM3, AGAP1, UCP2, CBX5, KLF2, KCNE4, HNRNPK, GNG11, TARDBP, EEF1D, MTR, ZBTB38, SERINC5, IL1R1, NAV2, WDR7, PCLAF, NAA40, RFX5, HNRNPA1,
EPAS1, NFIB, AHCY, VAMP1, UBR5, UPF3A, SFPQ, BHMT2, NCOA6, LIPG, NKTR, DYNLL1, MEG3, TNFAIP3, MCM3AP-AS1, AKIRIN1, ISL1, GINS1, TYMS, CALCA, UBQLN4, CYP2A6, ADGRG6, MTF2, STARD13,
ETFB, CYP2E1, PLSCR4, HNRNPA3, HGSNAT, SGCG, CPNE1, PIPOX, KLF3-AS1, ANPEP, TMX4, HADHA, HNRNPDL, NDUFC1, CSK, USP4, SERPINA6, SRSF10, UBR7, TCF7, AP1S2, GTSE1, TAOK1, CEP43, NEAT1

Decreased expression (250):
LTF, GJA1, S100A9, TNFSF10, GPRC5A, COCH, TSPAN8, JCHAIN, ADO, FXYD3, TPD52L1, H2AC6, NIBAN1, S100A8, ADM, SLC6A8, CCL5, PRAME, PI3, IFITM1, S100A7, KRT6A, MICAL2, KRT16, HEPH,
S100P, KRT17, INHBA, SOX9, BPI, S100A12, TARP, CLTB, CST7, CD55, DNAJB2, CD59, ALOX5AP, FBLN1, CEACAM1, RTN2, GRB7, MALL, SERPINE2, BASP1, PIP5K1B, TMEM158, IFI27, CEACAM6, CEACAM8,
MGAM, STK38L, TUBB2A, KRT13, XCL1, H1-2, ATF3, SULT1C2, SERPINB1, TM4SF1, AKR1B1, ANXA3, HERPUD1, PKP1, SERPINI1, MMP9, ALOX5, HBD, BAMBI, ASNS, ETHE1, H2BC12, SLC7A5, CALB1, MMP10,
MVP, GPNMB, ADAMDEC1, SCEL, CYP1B1, CSRP2, IL1RN, MNAT1, NDRG1, AIM2, TUFT1, NUAK1, MMP11, SLC2A1, CLEC5A, AQP3, ARNT2, BPHL, KRT19, ATF4, FST, CITED2, DAXX, PDLIM1, STAM,
KRT15, PALM, PDHX, DEFA4, KCNN4, TRIB3, SARS1, LCN2, OPTN, PKM, ISG20, KRT81, MMP12, CXCL5, FOSL2, SLC2A5, CHKB, TFDP2, IL32, PRG2, RBKS, LRRC15, KRT6B, SERPINB2, H2BC5,
RAI14, OLFM4, CD40, NRBF2, GZMA, GZMK, SLAMF7, ZIC1, SRC, LUM, CD8A, BLVRB, COMMD3, SLC4A1, CXCL1, CHAC1, KRT5, HACD1, CAMK2N1, GPR65, AMDHD2, ADRB2, CST1, AOC1, TNNC1,
MET, NVL, ACP3, CXCL11, PTPRK, BPGM, APOBEC3B, CRYAB, VGLL4, HTRA1, LOXL1, NXN, CARMIL1, COL5A2, HOXB7, SORT1, ACSF2, P3H2, ARL8B, CEMIP, SLC25A46, SPRR1B, NCF2, HDDC2, PPP1R15A,
IFIT1, PLBD1, CLIC5, LBH, TNNT1, CSRP3, PSAP, LGALS2, HS2ST1, TRIM16, CRISP3, CSGALNACT1, ENO2, RALB, IDO1, INPP4B, EAF2, GALNT7, GCNT3, PTPRF, CD2, CSTA, KRT14, MOSPD1, EFEMP1,
TUBA4A, NQO2, SERPINH1, MARCKS, MSMB, PTGDS, SLC25A4, UXT, COL1A2, PSEN1, HDAC9, IVNS1ABP, ATP6V1E1, NUDT4, ORC1, IFIT3, SLPI, DEPP1, FHOD3, SLC26A3, ALAS2, LTBP1, DNAJB9, JOSD1, PPP2R3C,
NBL1, TACSTD2, TNFRSF17, SEMA3B, GMPR, HLA-DRA, OSBPL10, CCPG1, GRN, RIT1, FKBP4, AKR1C3, WARS1, TDP2, GALC, FOLR1, CYP11A1, HCFC1R1, RGS13, MEP1A, FOXC1, RHOF, SLC25A1, CEACAM7, TST

Link: https://ncbi.nlm.nih.gov/gene/487
